Organism: Homo sapiens
Source: CM4AI KOLF21J CRISPRi Gene Perturbation Atlas, Harmonizome

Up-regulated genes (189):
RGSL1, ISLR, USP26, SYS1, LGALS14, CGB2, GPR142, PBOV1, TMEM191B, CYP26C1, DGCR6, OXGR1, RTL8C, GYPB, UBE2NL, SAMD5, CSAG3, CARD10, KEL, SLC10A5, AKR1D1, ALDOB, GBP6, IGFL3, ELK1,
MYCT1, SIRPB2, ANKRD20A1, OTOS, TM4SF5, PRF1, SAA1, SLC5A1, HJV, CYP4A11, SPINK9, PPIAL4H, TAS2R13, SUPT16H, UMOD, FABP4, HEATR1, SIGLEC7, ZBTB3, EGR2, MUC22, SMYD1, ANKS1B, ABCB5, FFAR4,
ARL2BP, ZNF534, HRCT1, GOLGA8K, SNX6, GLRX3, OR9H1, MYCBP, SLC34A3, FBXO8, CAPN8, GALNT15, CROCC2, MYH7, BCL2A1, ERICH3, ATPAF2, UNC79, MORN5, CARD18, NPFFR1, LHFPL5, SMPD1, LRIT1, NAA11,
LHX5, CFB, ABHD11, CLEC4M, ZNF367, MGP, TMEM203, PRLH, GOLGA6A, TECRL, ZACN, EPS8L2, SLC35B3, EXOC1L, TXNDC8, SMIM5, FOXS1, NR1I3, NPTX2, SPDYE11, GAL3ST2, SAA2, SLITRK1, IL13RA1, CCDC121,
PAPPA, PIK3R6, SMCO3, SRGN, LRRK2, GPR78, CBR4, GGT6, ETV2, PRG2, ROPN1, BEST3, ENDOU, IFITM10, SIGLEC9, IDI2, SRPX2, CFAP299, MDFIC2, SYNGR4, PDZK1IP1, TMSB15B, SHISA8, CELA1, GAB1,
PCDHA3, PGAM4, BNC1, MRTFA, GJD4, PLG, MDFI, IL22RA1, SAMD7, POLR1C, LY6G6C, OR3A3, FAM135B, PURA, ZPBP, PKDREJ, IL5, TYW2, THBD, TBC1D3B, SNTB1, BHMT2, SCG2, OLIG1, CSMD3,
CALHM3, CCDC9B, SPATA31C2, LAPTM5, LMO1, CHRFAM7A, ATP1B2, OR2A5, MAGEA3, ASB15, PAFAH1B3, KRT34, KLHL36, C9orf50, LST1, EIF4E3, ASCL5, DRD2, CBY1, EVI2A, TPPP, POSTN, HS6ST3, TLCD3A, CNGB1,
HSPB9, ASIP, PCP2, MYO1G, RIN3, LBX2, OXT, TUBB4A, SERPINB7, CBFA2T2, TGM5, ST18, NR5A1, SH3RF3

Silenced gene: ZNF20
